Adipose-Derived Direct-Current Electric Field GSE149888 1
Homo sapiens, Enrichr library RNAseq Automatic GEO Signatures Human

Study: GSE149888
Set type: genes differentially expressed between conditions of a GEO RNA-seq study

Up-regulated or higher (250):
AASDH, ABCC10, AC240274.1, ACTA1, ADM2, AKNA, ALPK1, AMT, AMY1A, AMY1B, AP5S1, ARFGAP2, ARHGEF34P, BRD8, C6orf163, CA6, CARF, CCDC14, CCDC57, CCDC66, CCDC71, CCDC8, CCDC9B, CCNL1, CENPBD1P,
CES2, CHAC1, CHMP6, CIAO3, COG2, COG8, CPT2, CROCCP3, CSPG4P11, CSTF2T, CTD-2192J16.20, CYB561D1, CYREN, DCLRE1C, DDX42, DEPDC5, DLK2, DMAP1, DMBT1, DNAH1, DOLK, DOP1A, DUOX1, EEF2K, EIF5,
ELMO3, ETAA1, FADD, FAM120B, FAM13B, FANCF, FAT2, FCGR2A, FPGT, GLI4, GOLGA2P7, GOLGA6L5P, GTPBP2, HEATR6, HERC2P2, HOMEZ, HOXB3, HOXC4, HPS4, HTN3, IFT70A, IGHA2, JAK2, JMJD4, JRK,
KDM4A, KIAA1614, KLHL22, KRABD3, LCMT2, LHX4, MAP10, MARCHF1, MAVS, MCAT, MDM2, MED22, MED23, MEGF8, MLH3, MLYCD, MMAA, MOCS3, MRTFB, MT-ND3, MTERF4, MTG2, MTHFSD, MUC5B, MUC6,
MUM1, MYBPC1, MYH7, MYO18A, MYO5B, NAA40, NBPF1, NBPF11, NFX1, NINL, NKAPD1, NLRX1, NSUN5P1, NUDT18, OBSCN, OR7E126P, OR7E2P, PARS2, PAXIP1, PDE8B, PHETA2, PIGM, PLPP6, POC5, POLI,
POLL, POLR1A, POLR1HASP, POLR3H, PPIL2, PRB1, PRB2, PRB4, PRH2, PTCD2, RABL2A, RBM43, RIOX1, RNF31, RP11-1023L17.1, RP11-500M8.7, RP11-656G20.1, RP3-382I10.7, SAXO6, SCAND2P, SEC16B, SESN2, SLC24A1, SLC2A3P4, SLC35E2B,
SMR3B, SMUG1, SPDYE10, SPDYE16, SPDYE2, STAC3, STAG3L3, STAMBPL1, STATH, TAB1, TADA2A, TAOK2, TBC1D13, TECPR1, TIA1, TMC5, TOGARAM1, TOP3B, TRIM13, TRIM17, TRIM65, TRIM66, TTN, TUBGCP6, UNK,
USP30, WASH2P, WASH5P, WASH6P, YPEL4, ZBED5, ZBTB24, ZBTB3, ZBTB45, ZC2HC1A, ZFP3, ZFP41, ZKSCAN1, ZKSCAN7, ZMYM3, ZNF107, ZNF132, ZNF180, ZNF181, ZNF195, ZNF226, ZNF253, ZNF254, ZNF280D, ZNF283,
ZNF287, ZNF30, ZNF302, ZNF311, ZNF324, ZNF33A, ZNF33B, ZNF354C, ZNF362, ZNF37BP, ZNF397, ZNF419, ZNF43, ZNF439, ZNF441, ZNF445, ZNF449, ZNF462, ZNF493, ZNF500, ZNF506, ZNF510, ZNF514, ZNF549, ZNF557,
ZNF583, ZNF589, ZNF621, ZNF624, ZNF658, ZNF689, ZNF696, ZNF7, ZNF708, ZNF736, ZNF740, ZNF746, ZNF747, ZNF763, ZNF767P, ZNF773, ZNF780A, ZNF780B, ZNF781, ZNF782, ZNF790, ZNF844, ZSCAN12, ZSCAN25, ZSCAN9

Down-regulated or lower (250):
HSPA6, FRZB, DYRK3, HSPA1B, CEBPB, ACP3, HSPA8, KLHL25, ING1, PPIF, DNAJB1, AHSA1, TENT4B, IDI1, MRPL18, LATS2, SNX3, BAG3, NKRF, ATG101, UBC, STIP1, MT1X, ZFP36, CPEB2,
CLDN19, RYBP, GPN1, TENT5C, FOS, ZCCHC2, CLCF1, SLC19A2, RSRP1, GPBP1, KHDC4, RRAD, RCAN1, CREB5, C11orf96, IL11, IER5L, MYC, ZC3H12A, NUDC, EIF1AD, BDKRB1, FKBP4, HSPB8, JUN,
NR4A2, SIX4, CXCL8, OSGIN1, LIMS4, JMJD6, BCL10, NFKBIA, SNX31, MCL1, ZBTB21, SLC2A3, RGCC, BAMBI, TNFAIP3, GADD45B, FBXL14, HSPA1A, TENT5A, TRIB1, PHLDA2, SERPINH1, ARC, HERPUD1, TAMALIN,
DNAJB9, EGR4, HSPB1, MYADM, MFHAS1, AKAP17A, RP11-472B18.1, USPL1, FOXJ1, HSP90AA1, PNP, EFHD2, HSPA4L, TCP1, PLAUR, PRDM10, SPRY2, PLOD2, SMG1P4, SPEN, HSP90AB1, KLF10, EDN1, HSPH1, CXCL1,
ZBTB38, CCL26, ANKRD10, SPCS1, CAMKK1, PER1, LVRN, ELF1, PXDC1, INSIG1, DUSP5, CTC1, MOB4, SNAI1, PTGES3, DNAJB4, CXCL3, RSBN1, EGR2, NOCT, HSPE1-MOB4, CXCL2, B4GALT3, NR4A1, DEDD2,
HSPA4, CGAS, CDH16, DUSP1, KDF1, NR1D1, TSC22D2, TLNRD1, KLHL15, HBEGF, SGK1, DNAJB6, RP11-290H9.2, RP11-50D9.4, JARID2, DNAJA4, FXR1, CSRNP1, PRPF38B, PKMP3, GARIN5B, NAMPT, NR1D2, IER5, SLC5A3,
TPT1, TNFSF9, NUDT4, JOSD1, GABPB1, CACYBP, PRDX1, CCDC121, HSPD1, ARL5B, CH507-42P11.8, FOSB, BAG2, RGS2, EIF1, NCR3LG1, OPN3, FAM180A, ITPRIP, ETV3, ADCY10, PDE4D, RC3H1, KCNE5, NR4A3,
HSPE1, LRIF1, SERTAD1, ZNF703, LSMEM1, HSPA1L, PPP1R15A, DNAJA1, CHMP1B, HSPA7, ITGB1P1, EGR3, OAZ1, UBB, NDRG1, EIF2AK3, SOCS3, ANXA1, RSRC2, ADAMTS1, TECR, TSPYL2, H3-3B, MRPS6, GEM,
TMEM217, YES1, EGR1, MSX1, RBFOX3, THOC6, SEMA4A, AVPI1, BTG3, MAP2K3, DNAJC7, UGP2, CHKA, SELENOK, ST13, MAFA, LIMS1, ATF3, JSRP1, JUND, MAFF, CPEB4, RPS16P5, RPS11, HMOX1,
XIRP1, BRD2, NAALAD2, CHORDC1, NFKBIZ, HYPK, TUBB2A, LTAP1, ELOVL5, SIAH2, CLK1, RND3, GADD45G, YWHAG, SOCS1, HES1, ZFAND2A, PKDCC, NEFM, NAA16, ID3, SPINDOC, TPPP3, ZSWIM6, SPTY2D1
